# Clopidogrel_NCI-H2347

Organism: Homo sapiens
Source: Harmonizome dataset Tahoe Therapeutics Tahoe 100M Perturbation Atlas
Set type: drug perturbation
Association: gene-drug perturbation associations by differential expression of gene following drug perturbation
Measurement: gene expression by RNA-seq

Clopidogrel perturbation in NCI-H2347 cell line (Tahoe Therapeutics)

Increased expression (100):
TMSB4X, TRIO, ASPH, LMO7, FNDC3B, LPP, HNRNPH1, DCBLD2, SAMD4A, RAD21, EFNA5, PGK1, LAMC2, LAMB3, NAMPT, ITGA2, EXT1, TPT1, NAV2, YWHAZ, BHLHE40, NPM1, PJA2, LIMCH1, MBOAT2,
HIF1A, PTK2, KDM3A, HNRNPA2B1, RPS24, ZNF292, CCND1, SQSTM1, GRB10, PLAU, HNRNPU, ARL6IP1, NPEPPS, BZW1, MARCHF6, PARD3, ALCAM, RUNX1, RBM39, NAP1L1, TOP2A, DDIT4, MYO6, KPNB1, ATP1B1,
CD2AP, MYH9, ITGB1, SLC38A1, CD46, SEC31A, HMGB2, LMNA, DYRK1A, WSB1, ARHGAP5, ERBIN, FN1, ANXA2, MSMO1, EIF4G2, MDM2, STRN3, MYL6, PTPN12, FUT8, AFF4, ATP11A, DHX15, DSCAM,
CALM2, ARID4B, KMT2C, AP3B1, OGA, VCL, RPL35A, SPAG9, DDX5, FNIP1, PEG10, CAVIN1, ELL2, TAF1D, SMG7, CLTC, RAB11FIP1, SLTM, EIF3E, DTNA, ITCH, RPS8, ARF1, DST, ZBTB20

Decreased expression (100):
- GAPDH (glyceraldehyde-3-phosphate dehydrogenase)
- POTEF (POTE ankyrin domain family member F)
- UBC (ubiquitin C)
- FTL (ferritin light chain)
- HSP90B1 (heat shock protein 90 beta family member 1)
- ACTG1 (actin gamma 1)
- NDRG1 (N-myc downstream regulated 1)
- P4HB (prolyl 4-hydroxylase subunit beta)
- EEF2 (eukaryotic translation elongation factor 2)
- PABPC1 (poly(A) binding protein cytoplasmic 1)
- FTH1 (ferritin heavy chain 1)
- TMSB10 (thymosin beta 10)
- IGFBP3 (insulin like growth factor binding protein 3)
- HMGA1 (high mobility group AT-hook 1)
- APLP2 (amyloid beta precursor like protein 2)
- PCBP2 (poly(rC) binding protein 2)
- LOC112694756 (uncharaterized LOC112694756)
- IFI27 (interferon alpha inducible protein 27)
- G0S2 (G0/G1 switch 2)
- RPL8 (ribosomal protein L8)
- PDIA4 (protein disulfide isomerase family A member 4)
- RPS23 (ribosomal protein S23)
- PDIA3 (protein disulfide isomerase family A member 3)
- ENO1 (enolase 1)
- MDK (midkine)
- MT2A (metallothionein 2A)
- LY6E (lymphocyte antigen 6 family member E)
- IFITM3 (interferon induced transmembrane protein 3)
- TSC22D2 (TSC22 domain family member 2)
- UPP1 (uridine phosphorylase 1)
- OAS3 (2'-5'-oligoadenylate synthetase 3)
- RPS27A (ribosomal protein S27a)
- VEGFA (vascular endothelial growth factor A)
- RPL28 (ribosomal protein L28)
- FOSL1 (FOS like 1, AP-1 transcription factor subunit)
- IFI6 (interferon alpha inducible protein 6)
- PHLDA1 (pleckstrin homology like domain family A member 1)
- TXNIP (thioredoxin interacting protein)
- MAP4K5 (mitogen-activated protein kinase kinase kinase kinase 5)
- PPDPF (pancreatic progenitor cell differentiation and proliferation factor)
- JUN (Jun proto-oncogene, AP-1 transcription factor subunit)
- EEF1G (eukaryotic translation elongation factor 1 gamma)
- ENO2 (enolase 2)
- EIF2AK2 (eukaryotic translation initiation factor 2 alpha kinase 2)
- EGR1 (early growth response 1)
- DDX24 (DEAD-box helicase 24)
- ASTN2 (astrotactin 2)
- RPS11 (ribosomal protein S11)
- BRD2 (bromodomain containing 2)
- HSPB1 (heat shock protein family B (small) member 1)
- LAP3 (leucine aminopeptidase 3)
- EIF5 (eukaryotic translation initiation factor 5)
- RPS15 (ribosomal protein S15)
- RPL21 (ribosomal protein L21)
- ATP5F1B (ATP synthase F1 subunit beta)
- HNRNPDL (heterogeneous nuclear ribonucleoprotein D like)
- RPS10 (ribosomal protein S10)
- PARP14 (poly(ADP-ribose) polymerase family member 14)
- MX1 (MX dynamin like GTPase 1)
- TAPBP (TAP binding protein)
- RPS5 (ribosomal protein S5)
- LGALS3BP (galectin 3 binding protein)
- PKM (pyruvate kinase M1/2)
- RPLP2 (ribosomal protein lateral stalk subunit P2)
- HSP90AA1 (heat shock protein 90 alpha family class A member 1)
- HLA-B (major histocompatibility complex, class I, B)
- MSN (moesin)
- FXR1 (FMR1 autosomal homolog 1)
- IFITM1 (interferon induced transmembrane protein 1)
- LDHB (lactate dehydrogenase B)
- PHLDA2 (pleckstrin homology like domain family A member 2)
- MUC1 (mucin 1, cell surface associated)
- SLC2A1 (solute carrier family 2 member 1)
- DDX60L (DExD/H-box 60 like)
- HMGN2 (high mobility group nucleosomal binding domain 2)
- ERC2 (ELKS/RAB6-interacting/CAST family member 2)
- PDIA6 (protein disulfide isomerase family A member 6)
- ZFP36L1 (ZFP36 like 1 zinc finger CCCH-type)
- MXD1 (MAX dimerization protein 1)
- FOS (Fos proto-oncogene, AP-1 transcription factor subunit)
- IFI16 (interferon gamma inducible protein 16)
- SLC34A2 (solute carrier family 34 member 2)
- RPL15 (ribosomal protein L15)
- FOSB (FosB proto-oncogene, AP-1 transcription factor subunit)
- HSPA5 (heat shock protein family A (Hsp70) member 5)
- RBCK1 (RANBP2-type and C3HC4-type zinc finger containing 1)
- PPIB (peptidylprolyl isomerase B)
- CD44 (CD44 molecule (IN blood group))
- SH3BGRL3 (SH3 domain binding glutamate rich protein like 3)
- CLDN4 (claudin 4)
- RPS29 (ribosomal protein S29)
- HERC5 (HECT and RLD domain containing E3 ubiquitin protein ligase 5)
- HNRNPA1 (heterogeneous nuclear ribonucleoprotein A1)
- PFN1 (profilin 1)
- S100A10 (S100 calcium binding protein A10)
- GPRC5A (G protein-coupled receptor class C group 5 member A)
- WASF2 (WASP family member 2)
- PPP1R13B (protein phosphatase 1 regulatory subunit 13B)
- TFPI2 (tissue factor pathway inhibitor 2)
- ICAM1 (intercellular adhesion molecule 1)
